Bergenin_NCI-H2030
Homo sapiens, Harmonizome dataset Tahoe Therapeutics Tahoe 100M Perturbation Atlas

Bergenin perturbation in NCI-H2030 cell line (Tahoe Therapeutics)

Set type: drug perturbation
Association: gene-drug perturbation associations by differential expression of gene following drug perturbation
Measurement: gene expression by RNA-seq

Increased expression (100):
- MT2A (metallothionein 2A)
- GAPDH (glyceraldehyde-3-phosphate dehydrogenase)
- AKAP12 (A-kinase anchoring protein 12)
- TM4SF1 (transmembrane 4 L six family member 1)
- EIF1 (eukaryotic translation initiation factor 1)
- ACTG1 (actin gamma 1)
- HLA-A (major histocompatibility complex, class I, A)
- CAVIN1 (caveolae associated protein 1)
- ERO1A (endoplasmic reticulum oxidoreductase 1 alpha)
- FTH1 (ferritin heavy chain 1)
- MCL1 (MCL1 apoptosis regulator, BCL2 family member)
- STC1 (stanniocalcin 1)
- ABL2 (ABL proto-oncogene 2, non-receptor tyrosine kinase)
- FOS (Fos proto-oncogene, AP-1 transcription factor subunit)
- RPL4 (ribosomal protein L4)
- PYGL (glycogen phosphorylase L)
- HLA-B (major histocompatibility complex, class I, B)
- LOC102724023 (glutamine amidotransferase class 1 domain containing 3B)
- JUN (Jun proto-oncogene, AP-1 transcription factor subunit)
- ITGA2 (integrin subunit alpha 2)
- SNX14 (sorting nexin 14)
- IL6 (interleukin 6)
- ANGPTL4 (angiopoietin like 4)
- ERRFI1 (ERBB receptor feedback inhibitor 1)
- RPS2 (ribosomal protein S2)
- TPT1 (tumor protein, translationally-controlled 1)
- HLA-E (major histocompatibility complex, class I, E)
- CCL5 (C-C motif chemokine ligand 5)
- FMNL2 (formin like 2)
- PRDX1 (peroxiredoxin 1)
- RACK1 (receptor for activated C kinase 1)
- PLOD2 (procollagen-lysine,2-oxoglutarate 5-dioxygenase 2)
- DHRS7 (dehydrogenase/reductase 7)
- SAMD4A (sterile alpha motif domain containing 4A)
- FLNB (filamin B)
- ZC3HAV1 (zinc finger CCCH-type containing, antiviral 1)
- CALM1 (calmodulin 1)
- SQSTM1 (sequestosome 1)
- LAMC2 (laminin subunit gamma 2)
- ARIH1 (ariadne RBR E3 ubiquitin protein ligase 1)
- RPL26 (ribosomal protein L26)
- RPL3 (ribosomal protein L3)
- PCBP1 (poly(rC) binding protein 1)
- GOLGA4 (golgin A4)
- ZFHX3 (zinc finger homeobox 3)
- BASP1 (brain abundant membrane attached signal protein 1)
- PLAUR (plasminogen activator, urokinase receptor)
- TIMP1 (TIMP metallopeptidase inhibitor 1)
- ATF4 (activating transcription factor 4)
- RPL37A (ribosomal protein L37a)
- BRD2 (bromodomain containing 2)
- MT1X (metallothionein 1X)
- SERPINE2 (serpin family E member 2)
- RPL37 (ribosomal protein L37)
- INHBA (inhibin subunit beta A)
- NIPBL (NIPBL cohesin loading factor)
- EGR1 (early growth response 1)
- EPAS1 (endothelial PAS domain protein 1)
- BNIP3 (BCL2 interacting protein 3)
- PHLDB2 (pleckstrin homology like domain family B member 2)
- RPS3 (ribosomal protein S3)
- PSMB1 (proteasome 20S subunit beta 1)
- ENO1 (enolase 1)
- SEC31A (SEC31 homolog A, COPII component)
- RPS12 (ribosomal protein S12)
- DSE (dermatan sulfate epimerase)
- BTG1 (BTG anti-proliferation factor 1)
- RAB7A (RAB7A, member RAS oncogene family)
- RPS17 (ribosomal protein S17)
- ITGA6 (integrin subunit alpha 6)
- TCIM (transcriptional and immune response regulator)
- HSPA8 (heat shock protein family A (Hsp70) member 8)
- MYL12A (myosin light chain 12A)
- RPL13A (ribosomal protein L13a)
- ADM (adrenomedullin)
- LDHA (lactate dehydrogenase A)
- IER3 (immediate early response 3)
- RIGI (RNA sensor RIG-I)
- PPP2CB (protein phosphatase 2 catalytic subunit beta)
- RPS27A (ribosomal protein S27a)
- AHNAK2 (AHNAK nucleoprotein 2)
- NEBL (nebulette)
- AKAP17A (A-kinase anchoring protein 17A)
- ANO6 (anoctamin 6)
- GBE1 (1,4-alpha-glucan branching enzyme 1)
- DYNC1LI2 (dynein cytoplasmic 1 light intermediate chain 2)
- RPS8 (ribosomal protein S8)
- CD44 (CD44 molecule (IN blood group))
- BNIP3L (BCL2 interacting protein 3 like)
- MAP3K2 (mitogen-activated protein kinase kinase kinase 2)
- SOD2 (superoxide dismutase 2)
- FYTTD1 (forty-two-three domain containing 1)
- NNMT (nicotinamide N-methyltransferase)
- NDRG1 (N-myc downstream regulated 1)
- TERF2IP (TERF2 interacting protein)
- MORF4L2 (mortality factor 4 like 2)
- FAM110C (family with sequence similarity 110 member C)
- PGK1 (phosphoglycerate kinase 1)
- PMM2 (phosphomannomutase 2)
- CSNK1A1 (casein kinase 1 alpha 1)

Decreased expression (100):
- TMSB10 (thymosin beta 10)
- HSPA5 (heat shock protein family A (Hsp70) member 5)
- GRAMD1B (GRAM domain containing 1B)
- TXNRD1 (thioredoxin reductase 1)
- PM20D1 (peptidase M20 domain containing 1)
- PDE4D (phosphodiesterase 4D)
- ROBO2 (roundabout guidance receptor 2)
- PABPC1 (poly(A) binding protein cytoplasmic 1)
- ZFAND3 (zinc finger AN1-type containing 3)
- MKLN1 (muskelin 1)
- NQO1 (NAD(P)H quinone dehydrogenase 1)
- HNRNPA2B1 (heterogeneous nuclear ribonucleoprotein A2/B1)
- ITGB1 (integrin subunit beta 1)
- UBASH3B (ubiquitin associated and SH3 domain containing B)
- BICC1 (BicC family RNA binding protein 1)
- SEMA3C (semaphorin 3C)
- SLC38A2 (solute carrier family 38 member 2)
- PFN1 (profilin 1)
- PKM (pyruvate kinase M1/2)
- THSD4 (thrombospondin type 1 domain containing 4)
- RPS4Y1 (ribosomal protein S4 Y-linked 1)
- PTK2 (protein tyrosine kinase 2)
- DENND4A (DENN domain containing 4A)
- RPL23 (ribosomal protein L23)
- RPS21 (ribosomal protein S21)
- EIF3H (eukaryotic translation initiation factor 3 subunit H)
- YWHAZ (tyrosine 3-monooxygenase/tryptophan 5-monooxygenase activation protein zeta)
- CMIP (c-Maf inducing protein)
- DST (dystonin)
- ANKRD11 (ankyrin repeat domain 11)
- MAP3K20 (mitogen-activated protein kinase kinase kinase 20)
- TRIO (trio Rho guanine nucleotide exchange factor)
- SRGAP1 (SLIT-ROBO Rho GTPase activating protein 1)
- USP3 (ubiquitin specific peptidase 3)
- PARD3 (par-3 family cell polarity regulator)
- CALR (calreticulin)
- EFNA5 (ephrin A5)
- HNRNPU (heterogeneous nuclear ribonucleoprotein U)
- FNDC3B (fibronectin type III domain containing 3B)
- FGB (fibrinogen beta chain)
- FTL (ferritin light chain)
- SVIL (supervillin)
- ADAM9 (ADAM metallopeptidase domain 9)
- PDIA6 (protein disulfide isomerase family A member 6)
- RERE (arginine-glutamic acid dipeptide repeats)
- WDR43 (WD repeat domain 43)
- PTPN12 (protein tyrosine phosphatase non-receptor type 12)
- NEGR1 (neuronal growth regulator 1)
- PSMD14 (proteasome 26S subunit, non-ATPase 14)
- CYP1B1 (cytochrome P450 family 1 subfamily B member 1)
- GNB1 (G protein subunit beta 1)
- ECT2 (epithelial cell transforming 2)
- RBM39 (RNA binding motif protein 39)
- KYNU (kynureninase)
- SPTBN1 (spectrin beta, non-erythrocytic 1)
- CHN1 (chimerin 1)
- RHEB (Ras homolog, mTORC1 binding)
- ZNF207 (zinc finger protein 207)
- HMGA1 (high mobility group AT-hook 1)
- SMOC1 (SPARC related modular calcium binding 1)
- ZNF292 (zinc finger protein 292)
- CAPZA2 (capping actin protein of muscle Z-line subunit alpha 2)
- TPM1 (tropomyosin 1)
- RPL19 (ribosomal protein L19)
- OLA1 (Obg like ATPase 1)
- CSGALNACT1 (chondroitin sulfate N-acetylgalactosaminyltransferase 1)
- YWHAE (tyrosine 3-monooxygenase/tryptophan 5-monooxygenase activation protein epsilon)
- MRTFA (myocardin related transcription factor A)
- SMAD2 (SMAD family member 2)
- YBX1 (Y-box binding protein 1)
- HDAC9 (histone deacetylase 9)
- ACTN1 (actinin alpha 1)
- LPP (LIM domain containing preferred translocation partner in lipoma)
- PLS3 (plastin 3)
- TBC1D8 (TBC1 domain family member 8)
- SF3B2 (splicing factor 3b subunit 2)
- CANX (calnexin)
- DOCK4 (dedicator of cytokinesis 4)
- ASH1L (ASH1 like histone lysine methyltransferase)
- PTMA (prothymosin alpha)
- RTN4 (reticulon 4)
- KHDC4 (KH domain containing 4, pre-mRNA splicing factor)
- RPS19 (ribosomal protein S19)
- TMEM131 (transmembrane protein 131)
- CYRIB (CYFIP related Rac1 interactor B)
- SERF2 (small EDRK-rich factor 2)
- MORF4L1 (mortality factor 4 like 1)
- IPO7 (importin 7)
- XRCC5 (X-ray repair cross complementing 5)
- BICD1 (BICD cargo adaptor 1)
- CNOT1 (CCR4-NOT transcription complex subunit 1)
- EPB41L2 (erythrocyte membrane protein band 4.1 like 2)
- YME1L1 (YME1 like 1 ATPase)
- FUS (FUS DNA/RNA binding protein)
- CYB5B (cytochrome b5 type B)
- NFE2L2 (NFE2 like bZIP transcription factor 2)
- OSBPL9 (oxysterol binding protein like 9)
- TRA2B (transformer 2 beta homolog)
- MAP1B (microtubule associated protein 1B)
- ADGRG6 (adhesion G protein-coupled receptor G6)
